Organism: Mus musculus
Source: Enrichr library RNAseq Automatic GEO Signatures Mouse
Set type: genes differentially expressed between conditions of a GEO RNA-seq study

Up-regulated or higher (250):
Gpd1l, Tcn2, Mertk, Setd7, Dock11, Ces1f, Defa30, Tfpi, B3glct, Cyp39a1, Aldh1a1, Gstm2, Camk2n1, Osbpl6, Adh4, Tmem176b, Ces1e, Foxo6, Prss12, Acvr1c, Tcea3, Esrrg, Ces2g, Pcmtd2, H2az2,
Sult1d1, Ces2a, Msra, Pon2, Wls, Ccl25, Adh6a, Fbp1, Mptx2, Lhpp, Mxra7, Smpdl3a, Hexa, Cux1, Abat, Shank2, Slc9a2, Asah2, Ces1d, Ca4, Bcat2, Snx7, Bend7, Nrn1, Vwa8,
Vsig10, AI464131, Serinc5, Hadh, Dtx4, Fbxl20, Oat, Tinag, Tmem117, Tmem176a, Nr1h3, Entrep1, Me2, Defa38, Hao2, Aadac, Slc27a2, Slc30a2, Suclg2, Ugt1a9, Cth, Acsm3, Pccb, N4bp2l1, Pipox,
Aoc1, H2bc21, Dglucy, Cyp2j6, Etfdh, Ift52, Pros1, Abcb1a, Zfp395, Gm1123, Aqp1, Hsd3b3, Aqp4, Dpp4, Calcoco1, Sfrp5, Defa24, Abcc6, Cyb5r3, Fbp2, Tmem86a, Gab1, Abcg2, Hbp1, Defa3,
Itih5, Tmlhe, Hexb, Lrrc61, Dpyd, Naaladl1, Prxl2b, Ugt1a1, Vmp1, Zfp974, Gvin1, Defa37, Pxylp1, D630039A03Rik, Jaml, Coq8a, Ephx2, Man1a, Anpep, Cyp2c68, Decr1, Gstz1, Ociad2, Ctdspl, Pink1,
Maoa, Ank, Enpep, Nhs, Calml4, Wipf3, Ugt2a3, Thra, Ndfip1, Slc28a1, Ctps2, Clca3b, Dach1, Gstm7, Cat, Hpgd, Fgfr3, Bphl, Serinc3, Maf, Hsd17b6, Smarca2, Cyp4f15, Wdr13, Dab1,
Aldh6a1, Ivd, Acer1, Fgfbp1, Ces2c, Fmo5, Gvin-ps5, Far2, Smoc2, Otc, Glud1, Pcca, Add3, Slc6a4, Maob, Malrd1, Klhl24, Clca4b, Aamdc, Mospd1, Pdk2, Nipsnap2, Ggact, Ddc, Pyroxd2,
AY761184, Trim30d, Slc35f2, Ace, Hemgn, Cyp4v3, Sgpl1, Akr1c14, Ghr, Naprt, Cps1, Nxt2, Mycl, Adh1, Cyp2c66, Defa23, Gstm3, Txndc16, Gid4, Sdc2, Sypl2, Akr1e1, Slc25a42, Selenoo, Lrp4,
Sesn1, Gstm1, Ace2, Fam234b, Ms4a10, Galm, Rdh7, Itm2b, Ros1, Sh3bgrl, Slc4a5, Defa43, Gm21092, Homer2, Prlr, Slc25a45, Vdr, Sult1b1, Pdcd4, Adk, Tcta, Rhoq, Jmy, Tm4sf5, Zhx3,
Fabp1, Cyp2j9, Cpq, Mmd, Arg2, Acad11, Mep1a, Gvin-ps3, Slc7a8, Mgst1, Ntn4, Slc6a20a, Ces2e, Mme, Hsd11b2, Trim44, Rhobtb3, Neurl1b, Tmt1b, Zkscan1, Fabp2, Aldh1b1, Csad, Lrat, Plbd1

Down-regulated or lower (250):
6430548M08Rik, Aars1, Adm, Adm2, Agtrap, AK010878, Ak9, Akr1b10, Aldh1a3, Alox15, Alpk2, Anxa10, Apobec2, Apol10b, Areg, Arhgef40, Arid5a, Arl5c, Art2a, Asns, Ass1, Tat, Atg9b, Atrip, B3galt5,
Batf2, Bglap3, Bmal2, Bst2, Btbd19, Capg, Capn2, Cars1, Ccdc62, Ccdc63, Ccdc88b, Cd74, Chac1, Chchd4, Ciita, Ckap4, Cxcl9, Daxx, Ddah1, Dhx58, Dnajb14, Dnajc11, Duox2, Duoxa2, Edc4,
Efcc1, Eif4e3, Eif4g3, Eme2, Eno1, Epop, Ero1a, F830016B08Rik, Fam162a, Fdps, Fkbp11, Fut2, G6pdx, Galnt3, Gapdh, Gbp2, Gbp3, Gbp5, Gbp6, Gbp7, Gcg, Gm12185, Gm12250, GM20388, GM20678,
Gm20768, Gm29666, Gm44855, Gmeb1, Gmppb, Gnat1, Golm2, Got1, Gsdmc2, Gsta3, Gsr, H2-Aa, H2-Ab1, H2-D1, H2-DMa, H2-DMb1, H2-Eb1, H2-K1, H2-Q4, H2-Q5, H2-Q6, H2-Q7, H6pd, Hk1, Hmox1,
Icam1, Id1, Ido1, Ifi47, Ifit1bl1, Igtp, Iigp1, Il18bp, Il33, Il4ra, Inf2, Irf7, Irgm1, Irgm2, Isg15, Jdp2, Kcnk6, Khdc1a, Lap3, Lrg1, Lrp8, Ly6a, Ly6c1, Ly6e, Lypd8l,
Mboat1, Lpcat4, Mpv17l, Mtap, Mx1, Myd88, Myo19, Naa20, Nampt, Nlrc3, Nlrc5, Nod1, Nol12, Cnp, Nptx2, Nucb2, Oas1a, Oas1g, Oasl1, Oasl2, Omp, P2ry2, Pcsk9, Pdlim7, Penk,
Pfkl, Pgs1, Phf11b, Phf11d, Phlda2, Pkm, Pla2g2f, Pla2g4c, Plekhd1, Plod3, Ppp1r16b, Prkn, Prss16, Psat1, Psmb8, Psmb9, Ptcra, Rab33b, Recql4, Retnlb, Rhof, Ripk3, Rmi2, Rnf183, Rnf213,
Sag, Rps6ka4, Rrm2, Rusc1, S100a11, S100a14, S100a16, S100a6, Samd15, Sbno2, Serpinb5, Setd1a, Sfn, Sh3kbp1, Siglec1, Slc16a3, Slc20a1, Slc25a4, Slc2a1, Slc43a1, Slc45a3, Slc4a2, Slc5a5, Slfn2, Snf8,
Socs1, Socs3, Spats2l, Sprr1a, Sprr2a1, Sprr2a2, Sprr2a3, Spta1, Stat2, Sting1, Stk38l, Stxbp1, Sulf2, Sult4a1, Synb, Syt11, Tap1, Tapbpl, Tead4, Teddm3, Tgtp1, Tgtp2, Tlcd3a, Tmem184c, Tmsb10,
Tmt1a3, Tnfsf13b, Tnk2, Tns4, Traf7, Trib3, Trim6, Trmt10a, Trpm2, Tspan4, Ttc39a, Ttyh1, Tuba4a, Tulp3, Uap1, Ubd, Unc13d, Usp18, Vamp3, Wars1, Washc4, Wtip, Xaf1, Yars1, Zbp1

Set: Parasitic Helminths Repress Canonical GSE97405 1
Study: GSE97405
